# CRCGN014_HEPG2_3H:P01

Organism: Homo sapiens
Source: Harmonizome dataset Carcinogenome Chemical Perturbation Carcinogenicity Signatures
Set type: small molecule perturbation
Association: gene-small molecule perturbation associations by differential expression of gene following small molecule perturbation
Measurement: gene expression by L1000 assay

geldanamycin 20.0 um perturbation at 3 h in HEPG2 (Carcinogenome)

Increased expression (60):
DDIT4, HSPA1A, CXCL2, ADRB2, BAG3, DNAJB2, CBR3, DNAJB1, CYCS, SYNGAP1, HERPUD1, MYC, AARS1, HYOU1, SFTPB, HSPA1B, RPL39L, RRS1, GFOD1, ABCC5, MTHFD2, HSPB1, NUCB2, EVL, PCK2,
YARS1, HSPA6, ABHD4, LCN2, EPN2, PPP1R3C, PRKCH, SSBP2, NUPR1, PLS1, GSTZ1, NEK7, GFPT1, PCDHB11, P2RY2, CDK7, ASNS, PPP2R5E, UFM1, HMGCS1, MEST, CASC3, TNIP1, TES, FIS1,
CPSF4, EGR1, ICAM1, ITPKC, BHMT2, RUBCN, CREB1, LOC128125814, TBC1D10C, XPOT

Decreased expression (54):
- PCNA (proliferating cell nuclear antigen)
- FASTKD5 (FASTK mitochondrial RNA regulator 5)
- BPHL (biphenyl hydrolase like)
- CAB39 (calcium binding protein 39)
- CDC20 (cell division cycle 20)
- LAP3 (leucine aminopeptidase 3)
- ETFB (electron transfer flavoprotein subunit beta)
- HAT1 (histone acetyltransferase 1)
- ADI1 (acireductone dioxygenase 1)
- PROS1 (protein S)
- ZNF586 (zinc finger protein 586)
- CCDC86 (coiled-coil domain containing 86)
- LDHD (lactate dehydrogenase D)
- HSD17B11 (hydroxysteroid 17-beta dehydrogenase 11)
- CCNH (cyclin H)
- SCAND1 (SCAN domain containing 1)
- TERT (telomerase reverse transcriptase)
- SOAT2 (sterol O-acyltransferase 2)
- ITFG1 (integrin alpha FG-GAP repeat containing 1)
- MAP4K4 (mitogen-activated protein kinase kinase kinase kinase 4)
- IARS2 (isoleucyl-tRNA synthetase 2, mitochondrial)
- CDC25B (cell division cycle 25B)
- GINS1 (GINS complex subunit 1)
- PSRC1 (proline and serine rich coiled-coil 1)
- ELAC2 (elaC ribonuclease Z 2)
- COG7 (component of oligomeric golgi complex 7)
- GNAS (GNAS complex locus)
- ACOT9 (acyl-CoA thioesterase 9)
- AGBL5 (AGBL carboxypeptidase 5)
- PLCXD1 (phosphatidylinositol specific phospholipase C X domain containing 1)
- PLK1 (polo like kinase 1)
- FOS (Fos proto-oncogene, AP-1 transcription factor subunit)
- TRAP1 (TNF receptor associated protein 1)
- TBC1D31 (TBC1 domain family member 31)
- CDK4 (cyclin dependent kinase 4)
- DDB2 (damage specific DNA binding protein 2)
- NOP56 (NOP56 ribonucleoprotein)
- CASP3 (caspase 3)
- OXA1L (OXA1L mitochondrial inner membrane insertase)
- PSME2 (proteasome activator subunit 2)
- CHEK1 (checkpoint kinase 1)
- ESF1 (ESF1 nucleolar pre-rRNA processing protein)
- LOC124907782 (dual specificity protein phosphatase 22)
- EMC8 (ER membrane protein complex subunit 8)
- THAP11 (THAP domain containing 11)
- TMEM230 (transmembrane protein 230)
- ASAH1 (N-acylsphingosine amidohydrolase 1)
- DCK (deoxycytidine kinase)
- ZDHHC14 (zDHHC palmitoyltransferase 14)
- ATAD5 (ATPase family AAA domain containing 5)
- RASSF2 (Ras association domain family member 2)
- FAIM (Fas apoptotic inhibitory molecule)
- EFHD2 (EF-hand domain family member D2)
- MSH6 (mutS homolog 6)
